Organism: Homo sapiens
Source: Harmonizome dataset CM4AI KOLF21J CRISPRi Gene Perturbation Atlas
Set type: gene perturbation
Association: gene-gene perturbation associations by differential expression of gene A following perturbation of gene B
Measurement: gene expression by RNA-seq

Increased expression (214):
LOC124906010, TMEM86A, GH1, PIK3C2G, CCDC152, DNAH10, HSD17B13, C11orf96, HSPA1L, ANKRD53, TIGD3, CYP4F12, SLC9C2, GPR20, LOC112694756, CLDN14, TRPA1, SAMD11, TBX3, TMEM236, AKR1D1, LAMB3, DNAJC5B, RIMBP2, PNLDC1,
SLC60A1, FGF7, CX3CL1, ZNF662, TMEM244, HPGDS, FAM90A1, LILRB5, ADH1A, TNFSF18, SPINK6, USP26, GPR75, TMPRSS11F, CD5, AGTR1, JOSD2, CEMP1, DNAJC5G, GJB6, DIRAS2, C20orf96, CUBN, PLK1, SPINK13,
LRRC63, FAM216B, TAS2R13, BMP5, HLA-DPA1, UBA7, ZSCAN22, GIMAP4, KCNA5, BRINP3, KCNA1, ADAMTSL5, F7, C3orf22, B3GALT2, KLHL35, P2RY6, GOLGA8R, CCER2, ADGRG3, ABCC12, HLA-DOA, SDR16C5, RNF186, ZG16B,
TAS2R60, SELP, SMIM32, SPMIP3, ZNF703, MEIOSIN, CFAP141, PLAAT2, CFP, ALPG, LTB, ACE2, NHLRC4, IL5, MSX2, PPP1R27, GBX2, CLDN2, GGT6, FPR2, AWAT1, PDE1B, ABCB11, DDTL, VCX3A,
PGA4, KLRF1, DKK1, RUNX3, SLC45A2, SPMIP9, VSTM1, IBSP, TCEA3, KRTAP5-11, PGR, NACA2, STAB1, TBPL2, SERPIND1, MAPK11, ALOX5AP, PRRX1, ERP27, MAEL, POU3F2, ADGRF5, GATA6, UBA3, INSM1,
LRRC19, CHRNA2, KLK3, EPGN, VWA3A, TREH, CPA2, NPFFR1, ABTB1, TPSB2, SLC6A17, KAZALD1, KLF9, SMIM17, S100Z, CD28, MSANTD1, PIK3R6, NLRP4, WNK4, SYTL4, OR52I2, LRRC31, PSMA8, ADRA1B,
OR51I2, RP1, PF4V1, LAMP3, ASCL2, LGALS14, ANKRD2, OR14A16, KRTAP13-4, GHRH, GPBAR1, ZEB2, APOB, EXOSC8, HPD, HSBP1L1, TSC2, EBF1, METTL26, H3C4, ANKRD54, FANCD2OS, PLXNC1, OCRL, UAP1,
RBMX2, AADACL3, PPFIA3, KLF4, LRIF1, PLK2, TMEM164, CLMP, TRIM38, SIM1, PABPC1L2B, APOBEC1, ITGA6, FMO2, TTC6, FUZ, SGO2, FADS2, STK11IP, GAPDHS, GRSF1, GPRC5B, CEP72, MALT1, PPA2,
ATP11A, CKAP2L, GPR37, IGSF21, HEG1, SURF1, PADI2, PAQR3, CIAO3, VIPAS39, IPO13, MAN2B1, L3MBTL4, CKS2

Decreased expression (106):
GDPGP1, TFEB, IFI27, BMI1, MYO18B, WDR20, H2AC21, SPINK2, PLD6, H3C14, NTN5, DNAAF8, HNRNPA1L2, PRB3, CORO6, CATSPERG, RASGRF1, CLEC19A, S1PR5, GDNF, GPRASP1, C19orf33, KLHL34, PNMA5, GABBR2,
ZNF852, KCNE2, IL5RA, ZBTB39, TRIL, CAPN11, LOX, GPR179, CNGB3, COL17A1, XCL1, TTC9B, FAM209B, MAP3K4-AS1, PROZ, C11orf91, GLYATL1B, RSPH14, S100B, NYX, GABRD, SMIM47, FAM91A1, FAR1, HCFC2,
KLK8, DPP4, NKX1-2, MON2, WWC3, DHRS12, ZNF470, XK, GPR3, TUBGCP2, UBR7, USP54, CIART, GLI2, RP1L1, NOS1, PAQR7, DYM, TAF1C, ARMC8, ZFP14, PEX3, CFAP68, TRAPPC14, KIF2A,
BRMS1L, ITFG2, C1orf21, NCKAP5L, SLC29A1, STAC, MTRES1, RAD54L2, FKBP2, SLC19A3, POLR2I, PSMD10, SLC38A5, CCR5AS, TMEM185A, ATF7, CR1, NCSTN, BRICD5, HSPB8, CCN1, L3MBTL2, TDP1, FBXO3, CHRNB4,
H2AC20, PSPH, PPIP5K2, TSFM, PLPP5, DNAJB14

Set: FOXC2
forkhead box C2. This gene belongs to the forkhead family of transcription factors which is characterized by a distinct DNA-binding forkhead domain. The specific function of this gene has not yet been determined; however, it may play a role in the development of mesenchymal tissues. [provided by RefSeq, Jul 2008] (NCBI Entrez Gene Database, 2303)
